Gene set: Genes Up-Regulated In Expression In HSALR 20B Myotonic Dystrophy Mice Treated With ASO 445236 Vs Untreated HSALR 20B Mice GSE38962
Species: Mus musculus
Database: Enrichr library HDSigDB Mouse 2021
Study: GSE38962
Set type: gene signatures collected for Huntington's disease research
Resource: https://www.hdinhd.org/

Genes (270):
Acot7, Actc1, Adamts2, Adarb1, Adgre1, Aff4, Aimp2, Akr1a1, Akt2, Aldh1l2, Amd1, Ang6, Apcdd1, Apip, Apoe, Arfgap2, Arhgap30, Arhgef10l, Arl3, Atp6v1a, B2m, Bdh2, Bet1, Bmper, Brcc3,
Btbd9, C1galt1c1, C1qa, C1qtnf1, C2, C2cd2, C4b, Calm3, Caprin1, Carnmt1, Casp1, Casq1, Ccl25, Ccl4, Ccl8, Cd68, Cd74, Cd83, Cd84, Cdnf, Celf2, Cib2, Clcn1, Cobl, Cotl1,
Cox11, Crcp, Csf1, Csnk1d, Cspp1, Ctsb, Ctsc, Ctsk, Ctss, Dagla, Dcun1d2, Defa31, Denr, Dhdh, Dhrs9, Dlat, Dnai1, Dnajb2, Dnase1l1, Dock3, Dolpp1, Dpt, Dram1, Dram2, Dut,
Elmo3, Elovl1, Emb, Emilin2, Enox2, F2rl3, Fam204a, Fam78a, Fgf10, Fhod1, Fundc1, Fxyd2, G6pc2, Gbp2b, Gdap1, Ghr, Glb1, Gmfg, Gopc, Gorasp1, Gpnmb, Gpx3, Grk2, Grn, Gstp1,
Gtf2ird1, Hal, Hexb, Hid1, Hnrnpa1, Hnrnph1, Hnrnpll, Hsdl1, Idh3a, Ifit2, Ifit3, Igfbp5, Il33, Il4i1, Irf8, Kcnab1, Kcnab2, Kcnip1, Kcnk13, Kcnk2, Khk, Kif2a, Klhl8, Laptm5, Leprotl1,
Lgals3, Lgals3bp, Lgals9, Lin7c, Lmnb1, Lrrc20, Lsp1, Lta4h, Ly9, Man2b1, Mapda, Mau2, Mbp, Meak7, Med19, Megf10, Mfng, Mfsd1, Mgl2, Mmd, Mmp14, Mmp28, Mmp3, Ms4a7, Mtap,
Myo1f, Nap1l1, Ncf4, Nckap1l, Ndufb4, Nit2, Nlrc3, Nsun5, Nt5e, Ntrk2, Nucleolin, Nudt6, Nusap1, Ociad2, Ogn, Osgin1, P2ry6, Pard6g, Pclo, Pex13, Phex, Phka1, Pi16, Pkdcc, Plaat1,
Plac8, Plcd4, Plcg2, Pld4, Plek, Plekha2, Plekhb1, Pnck, Polk, Porcn, Prdm9, Prkab2, Ptpn6, Ptpro, Rab10, Rab32, Rab6a, Rala, Rbm47, Reep5, Reep6, Renbp, Rgs10, Rhbdd1, Rhobtb2,
Ripk2, Rnf11, Rnmt, Scara5, Scn4b, Sdcbp, Sec22c, Selenop, Sema6b, Septin6, Serinc2, Serping1, Sft2d2, Sgpl1, Sh3pxd2b, Sh3rf2, Shisa5, Siglecl2, Sirpa, Slamf9, Slc1a3, Slc25a44, Slc2a6, Slc37a4, Slc40a1,
Slco2b1, Slu7, Smyd3, Sort1, Stab1, Stk32b, Stxbp4, Styx, Sun2, Sun5, Tbc1d31, Tgfbr1, Tiam1, Tma7, Tmem106c, Tmem131, Tmem143, Tmem161a, Tmem209, Tnfaip2, Tnip1, Trappc5, Trem2, Trpv2, Tst,
Twist1, Uap1l1, Ube2l6, Ubtd2, Uevld, Usp18, Utp6, Vamp1, Vav1, Vcam1, Vipr2, Vps37b, Wdr70, Whr1, Wnt4, Xrcc2, Yipf6, Zbtb38, Zdhhc3, Zzz3
